Sulindac-64 mg/kg in Corn Oil-Rat-Kidney-1d
Rattus norvegicus, Enrichr library DrugMatrix

Set type: genes differentially expressed in rat or human cells and tissues after a compound
Resource: https://ntp.niehs.nih.gov/drugmatrix/

Up-regulated or higher (338):
Abhd8, Abtb2, Acaa1b, Acadvl, Acsl3, Acsl4, Acyp1, Adora3, Adra1b, Adra2b, Adss2, Aif1, Akr7a3, Alad, Alpk3, Amfr, Araf, Arhgdib, Arpc1a, Asic3, Asxl1, Atp1b1, Atp5mf, Atp5po, Atp6v1c1,
Baat, Banf1, Baz1b, Bdh2, Bloc1s2, Bok, Bola1, Bsg, C1h11orf58, Capn15, Cavin3, Ccdc12, Ccl6, Ccr5, Cd40, Cd74, Cdk20, Cdkn1c, Cdv3l1, Chst10, Ciao2a, Cisd1, Cisd3, Clcnka, Clpp,
Cog4, Comt, Copz1, Cotl1, Cox14, Cox17, Cox7a2l, Cp, Cpt1a, Crat, Cryab, Cryz, Csde1, Csrp1, Ctdsp1, Ctsh, Ctss, Cx3cl1, Cxcl12, Cyp2e1, Dalrd3, Dapk1, Defb1, Dmac1, Dus1l,
Dusp2, Eci3, Eef1b2, Ehhadh, Eif2s1, Eif3g, Eif3h, Eif4a1, Emc3, Epcam, Ephx1, Faap24, Fam20c, Fbln5, Fh, Fhl2, Fmc1, Foxa3, Fxyd2, G0s2, Gadd45gip1, Gatad2b, Gc, Gclc, Gclm,
Gda, Gdf15, Ghdc, Gk, Glb1, Gldc, Glod5, Glyatl2, Gpx2, Grhpr, Grm7, Grn, Grpel2, Gsr, Gstm1, Gsta3, Gstp1, Gstt3, Guk1, Haao, Hacl1, Hal, Hddc3, Higd2a, Hmga2, Hpn,
Hrg, Hspa8, Iah1, Ibsp, Id3, Igfbp3, Inhbe, Inmt, Irf1, Isca2, Isg20l1, Katnbl1, Kcna2, Khk, Kifc1, Kmo, Kmt2b, Kti12, Lad1, Lamtor4, Ldhb, LOC100910973, LOC302085, Lrp1, Lrpap1,
Lsm5, Lyz2, Mag, Map2k5, Mcpt1, Mcrip2, Mecp2, Med1, Mgat3, Mif, Mlycd, Mmp2, Mrfap1, Mrpl15, Mrpl16, Mrpl18, Mrpl9, Mrps24, Mrps30, Mrps5, Msrb1, Mtarc2, Mterf4, Nap1l4, Nat8f3,
Ncoa3, Ndufb11, Ndufb7, Ndufb8, Nherf1, Nit1, Nlgn2, Nme3, Nop53, Nprl2, Nptxr, Nr1h3, Ntmt1, Nubp1, Odc1, Orm1, Ostf1, P2rx2, Pabir1, Paxx, Pbld1, Pck1, Pcmtd2, Pcsk7, Pdzd11,
Pecr, Perp, Pip5k1c, Pkd2, Pkig, Pklr, Plac8, Pld2, Plekha6, Pnpla2, Polr2i, Popdc2, Ppfia4, Ppm1f, Ppp1ca, Ppp1r18, Ppp4r3a, Prodh1, Prodh2, Prpsap2, Psma5, Psmb3, Psmc4, Psme1, Ptcd3,
Pth2r, Pts, Pum2, Pxmp2, Pxmp4, Rabl6, Rai14, Ran, Rangrf, Rarres2, Rbm39, Ren, Retsat, RGD1561181, RGD1564906, Rheb, Rnpep, Rpl10a, Rpl12, Rpl32, Rpl39, Rps11, Rps15, Rps17, Rps19,
Rps20, Rps3a, Rps5, Rps6, Rrp7a, RT1-Da, Samm50, Sap18, Sar1b, Sars1, Scn4a, Sdhb, Selenbp1, Septin4, Serping1, Serpini2, Sert1, Sertad1, Sft2d1, Sgta, Shmt2, Slc14a1, Slc17a5, Slc22a1, Slc22a12,
Slc22a2, Slc25a10, Slc25a45, Slc27a2, Slc29a3, Slc6a18, Slc7a9, Slco2b1, Slpi, Smad5, Smc3, Sod1, Sparc, Spcs3, Spon2, Sptbn1, Src, Ssna1, St3gal6, Sult1a1, Dst, Tacr1, Taf4, Taldo1, Tbca,
Tent4b, Tepsin, Tff3, Tmem126a, Tmem205, Tmem223, Tmem50a, Tmlhe, Tmt1a, Tnf, Tnip1, Tns1, Tpd52l2, Tprg1l, Tpsb2, Tpt1, Trir, Trnt1, Tst, Txn1, Ugdh, UGT1A6, Use1, Usp2, Usp21,
Usp3, Usp5, Vdr, Vipr1, Vps51, Wdr36, Wfdc2, Wsb2, Ybx1, Ythdf3, Zc3h15-ps3, Zfp746

Down-regulated or lower (262):
Aadat Abca2 Abcb10 Acaa2 Acadm Acat1 Acsm2 Actr10 Acy1 Afg3l2 Ahcy Akr1b1 Alas2 Ankrd10 Ankrd13c Ankrd37 Anp32e Anpep Apcs Arf4 Arf5 Arhgef12 Arid2 Arl2bp Arl8b
Atp5f1c Atp5f1d Atp5mc3 Atp5pb Atp6ap2 Atp6v1f Atrnl1 Bckdhb Bckdk Bex3 Bkgd Bmal1 Bri3 Btbd1 C13h1orf115 C1qbp Ca2 Calb1 Canx Casr Cbr4 Ccn2 Cd63 Cdc50a Cfl1
Chchd3 Chpt1 Cltc Cltrn Cndp1 Cnot10 Coa5 Col4a5 Copa Cops4 Cox5a Cpeb4 Cpq Crym Cs Cstb Cubn Cxcl16 Cxxc5 Cycs Dao Dcxr Ddc Diaph1 Dio1
Dmgdh Dnttip2 Dock8 Dpp4 Dpp7 Dram2 Dusp3 Dusp7 Echdc2 Egf Eif5 Eln Emc10 Ephx2 Ermp1 Esd Ethe1 Etnk1 Fbp1 Fbxw5 Fcgrt Fmo1 Fth1 Fundc1 G6pc1
Galnt11 Gatm Gbe1 Ggh Glul Gpx3 Gsta2 Hadh HIAT1 Hnrnpk Hsbp1 Hsd11b2 Hspa2 Hspa5 Hspe1 Idh3g Igfbp5 Igsf11 Immt Irf2bpl Itprid2 Kank1 Kat2b Kdelr2 Kiaa1191
Kifap3 Klk1b3 Pnp Lactb2 Lamp2 Ldha LOC103690178 LOC690109 Lyplal1 Maf Maged2 Manba Marchf6 Mat2b Mdh2 Mgst1 Micos10 Mpc1 Mpst Mrpl17 Mrps12 Mrps7 Mtmr11 Ndfip1 Ndrg1
Ndufs7 Nedd4 Nek7 Nme2 Nptn Nrep P4hb Pacc1 Pacsin2 Pah Pan3 Park7 Pcbp1 Pdcd6ip Pdia3 Pdk2 Pdzk1ip1 Pgap6 Pgcka1 Pgk1 Phb2 Pitrm1 Plpbp Plpp5 Pnrc1
Ppa1 Ppp1r1a Ppp2r1b Prkra Prph Prr3 Psat1 Psma6 Psmb7 Psph Ptpn23 Pttg1ip Pyroxd2 Rab11b Rab29 Rbbp6 Rbbp7 Rbis Rbm8a Rbp1 Rida Rin2 Rnf5 Rpl10 Rpl23
Rpl6 Rps8 Rtl8a S100a16 Sccpdh Sdcbp Sdhd Selenof Selenop Setd3 Sfrp2 Skap2 Slc16a1 Slc30a9 Slc39a8 Slc3a1 Slc4a4 Slc7a12 Snx3 Snx5 Son Sostdc1 Spp2 Srsf11 Stard7
Stip1 Stt3b Sub1 Sult1c2a Sypl1 Tagln Tfrc Tgm2 Thada Thap3 Timm13 Timm23 Tm9sf1 Tmbim6 Tmem183a Tmem256 Tollip Top1 Tsen34 Tspan12 Tspan3 Tuba1b Tubb4b Uba2 Ube2l3
Umod Upb1 Uqcrc2 Uso1 Vdac2 Vegfa Wbp2 Xpo1 Xylb Ybx3 Ywhah Zfand6
